Gene set: BRD-A19633847_PERHEXILINE MALEATE_MCF7_24.0_h_10.0_um
Species: Homo sapiens
Database: Harmonizome dataset LINCS L1000 CMAP Signatures of Differentially Expressed Genes for Small Molecules
Set type: small molecule perturbation
Association: gene-small molecule associations by differential expression of gene following small molecule perturbation
Measurement: gene expression by L1000 assay

Increased expression (71):
1060P11.3, ALDOC, APOD, AREG, ASS1, BTG1, BTG2, CD24, CD44, CD55, CD9, CDKN1A, CHI3L1, CTSK, CYP1B1, DDIT4, DSP, DUSP1, DUSP4, DUSP6, ELOVL6, EPAS1, ETS2, FADS1, FN1,
FOXO3, GADD45A, GALNT7, GPNMB, GSN, H2AC6, H2BC21, HMOX1, IER3, IL32, INSIG1, ITGB5, JUN, KLF6, KRT20, KRT23, LDLR, NEDD9, NFKBIA, NUPR1, OSBPL10, PPOX, PTPRK, RAI14, RAP1GAP,
RPS6KA2, RRAGD, SAT1, SCD, SCGB2A2, SLC2A6, SLC6A8, SQSTM1, SST, ST6GALNAC2, STX3, TENT5A, TES, TPP1, TRIB3, TSC22D1, VEGFA, WIPI1, YPEL5, ZFP36, ZFP36L2

Decreased expression (86):
FEN1, ZNF586, PPIF, MAD2L1, PRC1, POLA2, ITGAE, CDK1, HOXC6, HMMR, MYCBP, OIP5, POLR2D, SHCBP1, ATAD2, ZWINT, HJURP, SPAG5, RNASEH2A, GINS2, AURKA, CDH2, RACGAP1, CENPE, CHORDC1,
POLE2, SPC25, PLK1, DLGAP5, NCAPG, CDCA8, KIF18B, LYPLA1, PTTG1, NAT1, NCAPD3, TPX2, NCAPH, GTSE1, TDP1, CDC42, NUSAP1, KIF11, CDC20, CCNA2, UBE2S, UBE2C, KIF14, C1QBP, SNRNP25,
CDCA3, UBR7, PBK, CDC45, TOP2A, AURKB, SPDL1, MYBL2, DHFR, NCAPG2, CDC6, ADI1, E2F8, TACC3, ESPL1, MCM10, ELOVL2, BDH1, RRM2, KIF20A, KIF4A, PCLAF, CEP55, FABP5, BLM,
CDKN3, BIRC5, CCNB2, BUB1, GINS1, DSCC1, CDC25A, MKI67, KIF2C, CHEK1, CENPA
